# CA-53-TT18_0.01uM

Organism: Homo sapiens
Source: Harmonizome dataset NIBR DRUG-seq U2OS MoA Box Gene Expression Profiles
Set type: drug perturbation
Association: gene-drug perturbation associations by differential expression of gene following drug perturbation
Measurement: gene expression by RNA-seq

Dose=0.01uM, 1-cyclopropyl-4-[4-[[5-methyl-3-[3-[4-(trifluoromethoxy)phenyl]-1,2,4-oxadiazol-5-yl]-1H-pyrazol-1-yl]methyl]-2-pyridinyl]-piperazine, HIF-1 inhibitor;HIF target gene expression suppressor targeting HIF1A (Novartis, 67377767)

Increased expression (3):
- DDIT4 (DNA damage inducible transcript 4)
- MORF4L2 (mortality factor 4 like 2)
- RPL23 (ribosomal protein L23)

Link: https://pubchem.ncbi.nlm.nih.gov/compound/67377767
